Organism: Homo sapiens
Source: Enrichr library RNAseq Automatic GEO Signatures Human
Set type: genes differentially expressed between conditions of a GEO RNA-seq study

Up-regulated or higher (250):
ANGPTL3 F9 HMMR GXYLT1 LYSMD3 DICER1 ACADM DMXL2 MINDY2 SETX ATP2B1 BBX DCUN1D1 LTN1 MOB1B POLK DNAJB14 MTREX SMC2 VGLL3 AKAP11 FCHO2 UTP14C TAOK1 FKTN
KRIT1 VPS13C PTAR1 ZZZ3 SMCHD1 ZNF644 MTX3 YES1 LACC1 ZNF28 NEDD4 RANBP2 UFL1 PCM1 IQGAP2 HRG MAN2A1 CCAR1 CCDC82 NEK1 CYP1A1 NBN UGT2B4 FAM135A HECTD1
CDK6 ACSL4 SULT2A1 LNPEP NUDT12 IFT80 CYP2C8 PANK3 KIF5B ANGPT1 ARL5B ADAM9 RNF6 EDEM3 ETNK1 ZNF12 SOCS4 SKIC3 PNISR RAB11FIP2 PPP1R12A MIB1 SREK1 HSD17B13 STAG2
TRPM7 ZNF146 PPP4R2 ACADSB APPL1 ABCD3 LIG4 SMARCAD1 SLK TOP2B N4BP2L2 FRYL SECISBP2L AADAC ATAD2 ARHGAP5 CLOCK USO1 CREBRF ROCK1 YTHDC2 PIKFYVE OSBPL8 ZFYVE16 ATP11B
MME KIF21A HLTF SLC14A1 PRPF40A ATOSA SCYL2 REST RANBP6 ZNF148 TMF1 HSPA4L PPP4R3B RAB27B DNAJC10 MYO1B PPIP5K2 MCF2 SHPRH WASHC4 KLHL24 SUZ12 TUT7 KITLG RLF
MYSM1 TWF1 LEPR TRDN LPP ZNF770 ABCA5 DNAJC13 LMAN1 ODF2L RAD50 RO60 ARHGAP12 EXOC5 CDC42BPA NRIP1 ATP11C SCAF11 ALDOB C5 THAP5 NEMF BACH1 TMEM106B MAN1A2
USP53 C21orf91 CHIC1 CYP2C9 PIK3C2A MAP3K2 HOOK1 RBAK ELK4 BPTF IL6ST UBR3 PKN2 ZBTB38 SLC25A46 TIA1 DDX60 LARP4 BCLAF1 ERBIN TASOR UBA6 SMC6 UGGT2 ADH1B
THUMPD1 ITGA1 ZNF33B LRRK2 USP8 UBR1 ABCD2 TTC3 ZNF680 SENP6 CYP3A4 DENND4A RALGPS2 MTUS1 PWWP3B NBEA USP47 LIFR SULT1C2 CD2AP SEMA3A ITSN2 UBXN4 TMTC3 OPA1
GBA3 POLR1F AFM RB1CC1 ICE1 BIRC3 DMTF1 LRRC58 ANKRD28 F13B ATM CP VNN1 UGT2B15 ZNF260 RICTOR OXR1 UGT1A1 GEN1 DIS3 GABPA GPM6B ATR USP32P1 TMX3
NOL8 ARHGAP29 FSTL5 CUL5 SEC62 PHACTR2 SLC35A3 PCGF5 PLG SLC16A7 PGAP1 POLI ACAP2 BAZ1A LCOR AGL NKTR PRP4K IFT74 ASCC3 PIK3R1 METTL14 PRKAR2B USP34 ARFGEF1

Down-regulated or lower (250):
ABHD12, AC004381.6, AC007192.4, ACOT7, ACTA2, ADGRB2, ADGRE5, ADM, ADRB2, AKR7A2, ALYREF, ANXA8L1, APOBEC3B, ARHGDIA, ARHGEF2, ARHGEF39, ASF1B, ATF5, ATP13A2, ATP6V0C, AURKA, AURKB, BAIAP2, BCL2L12, BIRC5,
C1QL1, CALM3, CAVIN1, CCHCR1, CCNB1, CCNF, CD81, CD82, CDC20, CDC25B, CDC25C, CDC42EP2, CDC45, CDCA3, CDCA4, CDCA5, CDCA8, CDIP1, CDIPT, CDKN2C, CDKN2D, CDR2L, CDT1, CEL, CENPA,
CEP131, CHTF18, CIB2, CKS1B, CLEC3B, CLMB, CNIH2, CNTROB, CRYAB, CSPG4, CTD-2510F5.6, CX3CL1, DAPK3, DCAF15, DDX39A, DEPP1, DHRS2, DNAJB1, DTX2, DYNC2I2, E2F1, EEF1A2, EHD1, ELF3, ELP6,
EMD, EPHA2, EZHIP, FADD, FAM110A, FANCG, FCRLA, FEN1, FKBPL, FOXM1, FSTL3, FZR1, GGT5, GINS2, GNB2, GRB7, GRK6, GUSBP3, H1-0, H1-10, H1-2, H2AC6, H2AX, H2AZ1, H2BC11,
H2BC12, H2BC12L, H4C15, H4C9, HJURP, HLA-C, HLX, HMGN2, HOMER3, HROB, HSPA1A, ID1, IGFBP4, INPP5D, IRF2BP1, JPT1, JUND, JUP, KIF22, KIF2C, KIFC1, KPNA2, KRT18, KRT19, KRT8,
LMF2, LMNA, LMNB2, LTBP3, MAD1L1, MAD2L2, MAGED4, MAGED4B, MAP1S, MAP3K6, MAP7D1, MAZ, MCM7, MDK, MED16, MEPCE, MICALL1, MICALL2, MXD3, MYADM, NBL1, NCAPH2, NCF2, NECTIN2, NEURL1B,
NFKB2, NFKBIE, NRM, NUP93, PAGR1, PDGFRB, PEA15, PFKL, PHF19, PHGDH, PHLDB1, PIF1, PIM2, PKMYT1, PLIN3, PLK1, PLP2, POC1A, POLA2, PRPF6, PSRC1, PYGB, RAC2, RANGAP1, RASSF1,
RCCD1, RECQL4, REEP4, RELB, RETREG2, RHBDD2, RNASEH2A, RNF19B, RNF26, RPL3P4, RRM2, RUVBL2, SAC3D1, SACK1D, SAE1, SCARA3, SERTAD3, SFN, SGTA, SH3BGRL3, SLC10A3, SLC1A5, SLC3A2, SLC44A2, SLC52A2,
SLC6A9, SMTN, SNRPA, SOD3, SPARC, SPC24, SPTB, STING1, STMN1, SUMO3, SUV39H1, TACC3, TAX1BP3, TBC1D2, TBL3, TCF19, TECR, TEDC1, TGFB1, THOP1, TK1, TLNRD1, TMEM106C, TMEM158, TMEM40,
TNFSF9, TP53I11, TPX2, TRIM28, TROAP, TUBA1A, TUBA1B, TUBA1C, TUBA4A, TUBB, TUBB2A, TUBB4B, TUBG1, TYMS, UBE2S, UPK3B, USP11, VASN, VOPP1, VPS18, VSIR, WDR62, WFS1, YWHAH, ZWINT

Gene list: Pbde-Exposed Unveils Pcg Intermediary GSE143260 3
Study: GSE143260
